# CTSL

Organism: Homo sapiens
Source: Harmonizome dataset CM4AI KOLF21J CRISPRi Gene Perturbation Atlas
Set type: gene perturbation
Association: gene-gene perturbation associations by differential expression of gene A following perturbation of gene B
Measurement: gene expression by RNA-seq

Increased expression (239):
FAM167A, C8orf48, TMEM191B, GJA10, DMRTC1B, SIGLEC7, XCL1, OLFM4, FNDC7, SLC30A2, DRICH1, TBX18, CHRND, OR52H1, FBXL8, PI16, SPINK6, GFRA4, CELA3A, CASP4, NOD2, TLX2, TNFSF10, KCNMB1, NR4A3,
RNASE9, METTL21C, WFDC11, ABRA, OR6B1, ZC3H11B, ASCL3, CEACAM20, ATP1A4, CPLX3, SLC23A1, TNIP3, CXCL2, BSX, SSTR1, OR2AJ1, KCNE4, CRYGA, ATOH1, KRT40, CIMIP2B, DERPC, ST6GALNAC2, ACER1, AMY1A,
SRGN, RDH8, MIOX, C10orf53, TSPAN8, CBLIF, CIROP, SPMIP1, THSD8, CPNE8-AS1, C8orf90, SERTM2, TMEM270, GARIN4, CBY2, CCDC190, OR52E5, VSIG8, CSAG1, DMBX1, CBLN3, DAO, DMP1, GAGE2A, CYP26C1,
PRLHR, MYO7B, MAP3K7CL, TLR1, TLR6, MS4A3, MS4A5, LGSN, NPIPB8, GPR85, GPR84, MPPED1, APOBEC1, TLR8, NPAP1, POU2AF1, NPPA, ASTL, ZP2, ESAM, SAMD7, TBX1, CHRFAM7A, CRYBA1, GPR50,
SCGB1A1, KIF4B, DHRS7C, SLC36A3, SP100, CATIP, KLK11, ZSCAN4, C22orf42, ADAMDEC1, CYSLTR1, FAM222A, CXCR5, CRYBB3, KCNS2, DRD2, PCDHGA3, EBLN1, EDN2, RBMXL2, MRGPRE, CYP2A6, AMER3, NR5A1, FBXO40,
CD28, CD80, PTCRA, C9orf57, LRRC31, DCT, OR13G1, LRRN4, CAPSL, GRAPL, CHAD, THEM5, PGR, ADGRF5, BANF2, ANXA1, GOLGA8K, IL25, FUT5, OR14J1, WFDC10A, F13B, PSMA8, SLC17A6, LRRK2,
KHSRP, SLF1, KLHL13, VAV2, POMC, PON1, WDR82, STYK1, FPR3, SUPT3H, GRID2, USP48, DHX34, EFNB2, NDNF, DDX49, PRKG1, CIB2, ZNF580, GUCY2C, TTF1, WDR49, CHL1, CELF4, TNNI1,
PCDHGA9, AIMP1, TXN2, LTV1, HNF1A, HBQ1, ZBTB37, LANCL3, KCNN4, NHEJ1, COX4I2, STX6, TSNAXIP1, CAMK2B, MEPE, TENT5D, IKZF3, EPHB1, OSTC, PDE1C, PPM1K, FASN, RFTN1, FNDC10, GPR18,
KRTCAP2, MED17, FBXO48, BTBD3, DAAM2, SLC38A4, B3GALT1, SARNP, UQCC2, UBL4A, XKR5, TOX, DNAJC30, TM9SF3, CPS1, PHF10, CHTF18, FKRP, PI4K2A, AKR1C3, RPL13A, SDHC, CES2, JARID2, LAMC1,
ZNF519, DUS1L, FBXL15, URGCP, ATP10A, ALG5, RBM5, ANKRD9, CADM4, SLC4A10, AGER, CECR2, ARMCX1, RHPN1

Decreased expression (124):
SHC4 HPCAL4 FLT3LG ARSI SHOX WRAP53 LCP2 RHBDF2 CHCHD4 STRC CSAG3 ZNF804A C11orf16 HHEX C1QTNF1 IL17REL PTGFR PTPN7 PPP1R3G SPTBN5 CIMAP1B CFAP299 EFCAB12 SPHKAP PSG3
VCX3B ADAP1 PENK C20orf204 HEATR9 GJC2 PDCD1LG2 ITGB3 GOLGA8O PHPT1 CXCL1 TAS2R31 DTX3 SNRNP200 DLG5 SYNRG SYNJ1 EPC2 WDR11 TIMCC THRA JMJD7 SLC35D3 FAM167B TACO1
CCDC110 MDH1 DICER1 ARHGAP42 TAGLN PAGR1 PI4KA BDH1 ZNF350 PLCB2 L3MBTL4 LRRC41 ARHGEF33 DAND5 ETV2 TXNDC17 TXNRD1 CLSTN2 CTSL NAP1L2 CENPX PARP2 UGGT1 COA4 TXNL1
PRSS12 EIF4H PSMB2 TLCD2 REEP5 GRPR ZNF691 ZNF296 CATSPERD ZDHHC8 LHX6 APAF1 SCCPDH PNPLA2 IFT70A LDLRAD4 HMGCR SLC5A9 ADGRG3 UBXN4 PSORS1C2 POLG2 SUCLA2 ZNF148 HMGN3
DNAJC17 MTARC2 ARPC3 FAHD1 NEB USP34 CASP9 FAM162B STRIP1 PURG GLIS3 APOBEC3B RPS15 NFIA RNF20 DSCAM TFEB HMG20B CHMP6 EIF4A2 SNRNP25 GCNT4 STX1B IMPDH1
